Organism: Homo sapiens
Source: Harmonizome dataset Carcinogenome Chemical Perturbation Carcinogenicity Signatures
Set type: small molecule perturbation
Association: gene-small molecule perturbation associations by differential expression of gene following small molecule perturbation
Measurement: gene expression by L1000 assay

Increased expression (57):
- HBA1 (hemoglobin subunit alpha 1)
- CORO1A (coronin 1A)
- HMOX1 (heme oxygenase 1)
- RRS1 (regulator of ribosome synthesis 1)
- APBB2 (amyloid beta precursor protein binding family B member 2)
- HBB (hemoglobin subunit beta)
- SLC25A13 (solute carrier family 25 member 13)
- ACAA1 (acetyl-CoA acyltransferase 1)
- OXSR1 (oxidative stress responsive kinase 1)
- ZNF589 (zinc finger protein 589)
- UGDH (UDP-glucose 6-dehydrogenase)
- KDM5A (lysine demethylase 5A)
- MYOZ3 (myozenin 3)
- GET1 (guided entry of tail-anchored proteins factor 1)
- ZNF26 (zinc finger protein 26)
- CERK (ceramide kinase)
- LMO7 (LIM domain 7)
- GNA15 (G protein subunit alpha 15)
- TBPL1 (TATA-box binding protein like 1)
- SYNPO2L (synaptopodin 2 like)
- MYOZ2 (myozenin 2)
- COMP (cartilage oligomeric matrix protein)
- PDZRN3 (PDZ domain containing ring finger 3)
- AQP9 (aquaporin 9)
- SCD5 (stearoyl-CoA desaturase 5)
- ART3 (ADP-ribosyltransferase 3 (inactive))
- KLHL41 (kelch like family member 41)
- PYGM (glycogen phosphorylase, muscle associated)
- MYH7 (myosin heavy chain 7)
- MYOT (myotilin)
- POLR1G (RNA polymerase I subunit G)
- CD48 (CD48 molecule)
- RHOBTB1 (Rho related BTB domain containing 1)
- FCN1 (ficolin 1)
- ELAVL2 (ELAV like RNA binding protein 2)
- BCL2L14 (BCL2 like 14)
- CSRP3 (cysteine and glycine rich protein 3)
- TRDN (triadin)
- APOB (apolipoprotein B)
- PRKX (protein kinase cAMP-dependent X-linked catalytic subunit)
- PLSCR1 (phospholipid scramblase 1)
- LRCH1 (leucine rich repeats and calponin homology domain containing 1)
- SMPX (small muscle protein X-linked)
- COX6A2 (cytochrome c oxidase subunit 6A2)
- PPP1R3C (protein phosphatase 1 regulatory subunit 3C)
- GTPBP8 (GTP binding protein 8)
- CYP2E1 (cytochrome P450 family 2 subfamily E member 1)
- CILP (cartilage intermediate layer protein)
- RALA (RAS like proto-oncogene A)
- CKMT2 (creatine kinase, mitochondrial 2)
- SERPINB1 (serpin family B member 1)
- ALAS1 (5'-aminolevulinate synthase 1)
- NTAQ1 (N-terminal glutamine amidase 1)
- TRAPPC6A (trafficking protein particle complex subunit 6A)
- ZNF22 (zinc finger protein 22)
- CYP2C9 (cytochrome P450 family 2 subfamily C member 9)
- PTX3 (pentraxin 3)

Decreased expression (38):
- TM9SF3 (transmembrane 9 superfamily member 3)
- ITFG1 (integrin alpha FG-GAP repeat containing 1)
- MT2A (metallothionein 2A)
- PCNA (proliferating cell nuclear antigen)
- KIF14 (kinesin family member 14)
- COG7 (component of oligomeric golgi complex 7)
- RPS6KA1 (ribosomal protein S6 kinase A1)
- STXBP2 (syntaxin binding protein 2)
- KRT14 (keratin 14)
- HS2ST1 (heparan sulfate 2-O-sulfotransferase 1)
- ARID4B (AT-rich interaction domain 4B)
- HOXA5 (homeobox A5)
- DDRGK1 (DDRGK domain containing 1)
- UQCR10 (ubiquinol-cytochrome c reductase, complex III subunit X)
- XPO7 (exportin 7)
- ELP3 (elongator acetyltransferase complex subunit 3)
- ANKFY1 (ankyrin repeat and FYVE domain containing 1)
- LRPAP1 (LDL receptor related protein associated protein 1)
- CARMIL1 (capping protein regulator and myosin 1 linker 1)
- SGK1 (serum/glucocorticoid regulated kinase 1)
- ATP6AP1 (ATPase H+ transporting accessory protein 1)
- GDE1 (glycerophosphodiester phosphodiesterase 1)
- ABCF3 (ATP binding cassette subfamily F member 3)
- PRAF2 (PRA1 domain family member 2)
- CDS2 (CDP-diacylglycerol synthase 2)
- RRAGA (Ras related GTP binding A)
- TMEM230 (transmembrane protein 230)
- LOC112694756 (uncharaterized LOC112694756)
- ANKRD10 (ankyrin repeat domain 10)
- RPA3 (replication protein A3)
- AGBL5 (AGBL carboxypeptidase 5)
- ANO10 (anoctamin 10)
- CDIPT (CDP-diacylglycerol--inositol 3-phosphatidyltransferase)
- TM9SF4 (transmembrane 9 superfamily member 4)
- MT1X (metallothionein 1X)
- CLIP2 (CAP-Gly domain containing linker protein 2)
- GDF15 (growth differentiation factor 15)
- GFPT1 (glutamine--fructose-6-phosphate transaminase 1)

Gene set: CRCGN017_MCF10A.WT.HP_24H:M22
(3s,16r,17s)-17-acetyl-3-hydroxy-10,13-dimethyl-2,3,4,7,8,9,10,11,12,13,14,15,16,17-tetradecahydro-1h-cyclopenta[a]phenanthrene-16-carbonitrile 103.32 um perturbation at 24 h in MCF10A.WT.HP (Carcinogenome)
